Organism: Homo sapiens
Source: Harmonizome dataset Tahoe Therapeutics Tahoe 100M Perturbation Atlas
Set type: drug perturbation
Association: gene-drug perturbation associations by differential expression of gene following drug perturbation
Measurement: gene expression by RNA-seq

Increased expression (100):
IGFBP3 NAMPT FTH1 ANXA1 AKAP12 EGFR ADAM17 HSP90B1 SVIL PDGFA JMJD1C EEF2 FNDC3B NR3C1 KTN1 DGKD GPRC5A HSPA9 CALR EGR1 CLIC4 PKM UBE2E1 PLOD2 FAM13A
SLCO4A1 NR4A3 UBR2 ITGB4 CAPRIN2 CEMIP2 CEP295 GPC5 P4HB TGFBR2 STAT3 GARS1 ITPRID2 SLC2A3 HBP1 SKIL CSNK1A1 DLGAP4 LRBA RAI1 MAP3K5 ADAM9 DMXL1 WDFY2 MYOF
INSIG1 SNRNP200 ANXA5 COG5 PDE10A TMED9 FTL DYNC2I1 UAP1 ITGA3 TOMM20 ANKRD37 YAF2 ANXA2 MB21D2 CEP290 SERF2 PPFIBP1 FAM3C SPTAN1 SEC24A NFE2L1 RASSF3 GLS2 IL1RAP
CYTH1 TNKS2 OPTN KDM6A NCOA6 TAF15 BPNT2 RANBP2 NLN NGLY1 ELL2 CITED2 ZDBF2 PJA2 ETF1 APP BRWD1 ATP6V1A NAP1L4 UBE2R2 SF3B1 BSG ITGAV HELZ CAV1

Decreased expression (100):
VIM, PTMA, SMYD3, GAPDH, RBM39, TOP2A, ZC3HAV1, UACA, AKAP13, TAS2R14, NAP1L1, TMSB10, CENPF, CD44, CALM1, GOLGA4, MATR3, TAF1D, RDX, DSCAM, CKAP2, SPAG9, TPX2, ATM, LMO7,
GNAS, CELF1, ANKRD28, YBX3, TBC1D5, KIAA1328, MRE11, CKAP5, WAC, HNRNPK, RSRC1, SERPINE1, PNRC1, AK1, AP3B1, SDC4, PCCA, DNER, BCAS3, HNRNPA2B1, NALCN, IGF2, PICALM, PRSS23, ANKRD12,
TM4SF1, RSF1, NAV2, RB1CC1, MBD5, TPT1, LUC7L3, CALM2, BBX, OGA, FBXL7, ANLN, H3-3B, SMURF2, KIF5B, BTG1, NUCKS1, CCDC91, RPL35A, TRPC4AP, KMT2A, RRBP1, PDE4D, CDKAL1, GCC2,
NCOR1, CPNE1, CENPP, CEP170, HNRNPH1, SMC4, RALY, ARHGAP5, DEK, RAB10, MON2, ATXN1, EIF4G2, ZNF644, CEP57, NIPBL, RASA2, OSMR, RB1, RPS13, TCF25, IGF2BP3, HJURP, CBFA2T2, RNASE1

Gene list: Relugolix_SW 1271
Relugolix perturbation in SW 1271 cell line (Tahoe Therapeutics)
